Gene list: TJP2
Organism: Homo sapiens
Source: Enrichr library LINCS L1000 CRISPR KO Consensus Sigs
Set type: genes differentially expressed after knockdown, knockout, mutation or overexpression of the named gene
Resource: https://maayanlab.cloud/sigcom-lincs/#/Download

Up-regulated or higher (247):
EIF5A, TCF12, NDUFS7, SDC2, CCND2, UBE2M, FLNA, CD40, CBR4, ZFPM2, TTR, POU2AF1, BCLAF1, ASH2L, HERPUD1, GLDC, TXNDC9, SERPINI1, LTBP4, SERPINE2, FGFR1, KIT, CCDC47, AKAP8L, PRUNE2,
TSPYL4, CD74, TCEAL2, APIP, RMND1, SOBP, UCP2, ACTB, CLU, MYH11, CCNB2, PLN, NEIL1, SLPI, CDT1, BTG2, CCNA2, CYTIP, DNMT3A, TMX1, APOB, ADD3, ALCAM, LRRC17, PDIA6,
PVALB, COL14A1, MST1, THBS1, TAF9B, ADA, DPP4, CRYBG1, TNFSF4, MAOA, CYP3A5, FKBP14, CSGALNACT1, IFRD2, PRG2, PRMT1, BAX, CXCL2, KRT1, DPEP1, FAM3C, EIF2S3, LAGE3, NID1, ARHGDIB,
TMEM106B, COL4A6, SCAND1, CD1C, HOXC6, FBL, HSD11B1, CRELD2, GANAB, GATM, FASN, MAGEA3, LIPA, SHB, SRGN, RAP2A, TRIM28, SPON1, TNFRSF17, SPTSSA, SSR3, CD79A, RNF128, PRKCSH, CHCHD7,
BCHE, CALR, COL10A1, GALNT7, DMAC2L, C7, LSM1, HPGD, ASCL1, CCNI, PCLAF, PLCXD1, FAIM, P4HB, PUF60, CPS1, SLC37A4, PDIA4, NLRP2, LMOD1, ACOX2, SORBS3, FOLR1, NAT1, ESR1,
ETS2, OGFOD3, HHEX, MZB1, MPO, SMTN, CXCL6, DCXR, DEGS1, TOR1AIP1, PKM, WNT5A, RANBP1, ST6GAL1, HSP90B1, SPCS3, IARS2, NOVA1, CNN1, TMEM255A, COL4A5, SLC30A1, IGFBP2, ACTG2, DPYSL3,
TCF4, SDF2L1, SSBP2, CLEC11A, STEAP3, SCNN1A, LY75, MRPS27, LIG1, HLA-DQB1, EFEMP1, MAOB, CARHSP1, TOB1, AQP3, RBM3, NOS3, SLC43A3, TUBA4A, RAI2, MYB, PPID, IL20RA, PLK1, LSM5,
ALDH1A2, TMEM45A, UBE3C, JCHAIN, SORD, EGR3, CGA, CLASRP, WFS1, SELENBP1, CBX4, CALD1, COL11A1, PRPF31, DCPH1, NEDD9, SPINK2, PDIA3, NUAK1, OLFM4, MRPS18B, KCTD12, CDK14, FAH, HLA-DRA,
PSME1, CD44, ANXA6, KDELR1, RFC2, MAGEA12, FUT8, NID2, ETV1, MAGT1, ATP6AP2, NT5E, AGT, ANP32E, ZBED2, FKBP10, TMEM259, DDOST, HTRA1, TMT1A, MAGEA6, BSG, SDC1, CD200, AMIGO2,
SORL1, HYOU1, FARSA, IRF4, PDHX, WASHC4, CLIP3, MCOLN1, ARG1, CKB, SLC27A3, RPS5, RPS4Y1, DPYD, MANF, TCF21, GSTT1, DHRS2, METRN, SEC23A, CCL22, GPM6A

Down-regulated or lower (242):
VPS37B, GALNT3, TTN, TIMP1, CEBPB, S100A8, TNFAIP2, STC1, DSP, IL1RN, POSTN, RIMS3, FIS1, ASAP2, COL15A1, IFI44L, ENPP2, ANXA1, NOTCH2, KLRK1, FAM171A1, FGF13, MYBL1, GEM, AKR1C2,
EZR, KRT19, FXYD3, SEMA6A, TRIM29, IFITM1, ELP1, RNF19B, ZFP36L2, SFN, KRT5, VLDLR, ISG15, ESRP1, SLC4A4, LGALS2, SEC16A, GPER1, RYR3, PDE4DIP, CDC14B, ACACA, MT1M, FBXL5, CTSK,
NAMPT, NDRG1, DLC1, FOSL2, PTPRM, GALNT12, DENND2D, AGAP1, S100A6, PRKCZ, LYN, IFIT2, THBS4, EN1, PKP1, G0S2, CXCL10, S100A10, GOLM1, PLIN2, DLG1, SLC2A6, GNAQ, KDM3A, CLCA4,
SLC6A1, CD8A, DDIT3, ATP2B1, TNFSF10, RHOD, PFKFB3, HTATIP2, APBA2, HIVEP1, ATP6V1G1, ALDH1A3, AKR1C3, IFIT1, RIN2, RNF44, PDZD2, CKS2, OAS2, VCAM1, STEAP1, NPTX2, SPOCK2, DYNC1H1, TPD52L1,
TRIB3, IFI44, CYP1B1, IPO13, GRB7, SPRY4, CXCL8, MT1E, AKR1C1, SCD5, TARP, SMURF2, KLF4, CLK4, ITPKB, CXCL12, KLHL24, TGFBR3, PARP8, OPHN1, PMAIP1, GALC, CTTN, ASS1, GNLY,
EXT1, KRT16, HSPA1A, JAK1, TGFA, ZMYM2, C2CD2, SELPLG, CTBP2, STC2, CCND1, KIF1A, MGLL, KRT14, LRP8, TRIB2, KRT6A, PI3, UCHL1, GADD45A, OXTR, TARBP1, CXCL11, DKK1, MYBPC1,
CXCR4, CA4, LRRN3, YES1, PDGFA, SAR1A, APOC1, RGS4, MBP, CSF2RB, PGAP3, CCL5, ANXA3, LDOC1, HSPA6, HERC6, ARHGEF7, ABCA1, ALDH3A1, ADCY7, EPB41L4B, NDUFA8, FCGR3B, ABL1, SECTM1,
CCN3, CYB561, TOR1A, S100A11, RAP1GAP2, CLIC3, CYP26B1, SOCS2, BAMBI, IFI27, GAP43, LPAR1, SPRED2, TCTA, RAB32, TJP2, DERA, GNAS, ERBIN, PCDH9, SATB2, PRF1, RBPJ, ETV5, KRT17,
DDAH1, NOTCH2NLA, FPR1, TLE1, KLF6, PLK2, RNF130, UGCG, GPX7, ASNS, SH3BP4, SST, LMO4, HDAC9, RELB, EGFL6, CLDN10, SLC6A14, GPRC5A, SAT1, IRS2, IFIT3, SCD, TYROBP, RBMS1,
LITAF, EMP1, ARHGAP32, CRYAB, BCAS1, NKG7, SH3GLB1, MT1X, FNDC3B, MX1, RBP1, AHNAK, TPBG, CA2, SPRR1B, REXO2, RND3
